# Laminin-Guided Highly Efficient Commitment GSE85782 1

Organism: Homo sapiens
Source: Enrichr library RNAseq Automatic GEO Signatures Human
Set type: genes differentially expressed between conditions of a GEO RNA-seq study

Up-regulated or higher (250):
LAMA4, NIBAN2, NCEH1, B2M, LOXL2, CSRP1, FKBP9, ZBTB38, CCPG1, BMP6, WLS, EDN1, CD59, ST3GAL1, STOM, CARD8, CAST, ANXA1, LTBR, FLNC, SLFN5, ANKRD1, HCLS1, DUSP4, TIE1,
TINAGL1, PECAM1, KCTD12, PPM1F, SPARC, FBLIM1, PLXND1, SQSTM1, ARL6IP5, LMNA, PTPRM, MSN, ADAM15, AHNAK2, GNG11, PLK2, TNFRSF10D, CD99, EMP1, CCN1, TPRG1L, CHPF2, AFAP1, ANPEP, FHL2,
CD55, NR3C1, SETD7, ACVRL1, CAV2, SGK1, PXDC1, CD151, ITPRIP, FOSL2, PVR, SRXN1, ARHGEF28, SLC39A13, SMTN, CTSZ, DAB2, SEC14L1, HECW2, ANXA4, JAK1, P4HA2, ICAM2, S100A6, MMP2,
ZMAT3, FEZ2, GNG12, SMURF2, FADS3, ECE1, CALCRL, SEMA3F, NEK6, EPHA2, COL5A1, NQO1, DPP7, PTX3, TGFBR2, AGPAT3, ANGPTL4, SLC7A11, CRIM1, SMAD3, TACC1, AHR, CPT1A, TFPI2, MVP,
TRIM22, RHOBTB3, CTSB, ARHGAP29, ARHGAP31, FTL, IL13RA1, PRNP, MBNL1, ANTXR2, GCLM, GRN, VAMP3, MYO1C, TRIB3, HSPB1, EDEM1, ITGA2, ELOVL1, DLC1, RUSC2, FCGRT, ARRDC3, LTBP2, TBC1D2,
EHD4, MTUS1, F2R, GBA1, CCDC50, TBC1D9, NRP1, ITGA5, CDKN1A, SYNE1, PLOD2, ECSCR, SNCA, RHOC, PRKACB, ZNF185, FAM43A, TEK, S100A16, ANXA2, WWTR1, NDRG4, DAZAP2, JUN, RNF144B,
APLN, PITRM1, TIPARP, STK17A, TUBB6, CAVIN1, FZD4, HMOX1, DOCK4, THBS1, IGFBP7, PRSS23, LGALS1, ADGRG6, RGS5, SPIRE1, VIM, IL6ST, CDH5, PLAT, STX12, PGF, NEDD9, RHOB, MXRA7,
SERPINE1, EFEMP1, CDYL2, MCAM, CLDN11, STARD13, DCBLD2, PKIA, RAB11FIP5, HHIP, ITPRID2, FNDC3B, LRP10, TFPI, ADAM9, CDK17, TXNRD1, PTGR1, TNFRSF10B, DKK3, SYNJ2, CAV1, FRMD4A, PHC2, TRIOBP,
PROCR, KLF6, PARVA, TAL1, VEPH1, FTH1, TIPE3, SH3BP5, SNRK, MYOF, GBE1, TGM2, IL4R, CD44, ASAP2, HSPA1A, AXL, TMBIM1, ANXA3, NRCAM, MALL, LGALS8, HYAL2, MMP14, GSTO1,
PPP1R15A, RIOK3, CUL4B, TRAM2, CTSL, HLA-E, CAPN2, EPAS1, NMT2, COMT, PPP1R18, TP53INP1, MICAL2, ODC1, NAV3, PLXNA2, EGFL7, KCNAB1, MMRN2, IFI16, G6PD, SRPX, SDCBP, MAP7D1, CCN2

Down-regulated or lower (250):
UBE2C CCNF QPRT PIM1 DDR1 KIF1A NCAPG2 BUB1 ZNF525 MCM7 H2AC17 TYRO3 DCLK1 SMO FOXM1 PTPRS SALL4 ADGRL1 ZNF649 H3C10 CCNB1 DRAXIN RRM2 AASS PBX1
PARP1 TOP2A KIF22 H2BC6 H3C13 CDCA5 H3C11 CCNA2 GABRB3 MID1IP1 CARHSP1 KIF11 ARHGAP11A ARID3B SNRPN ZNF398 KIFC1 UST H1-3 ZNF724 H2BC4 USP9X JARID2 SEPHS1 SINHCAF
KIF23 H2AC8 CDC14B H3C8 CDCA7 KDM6A H4C3 H4C9 DLG3 AIF1L PTK7 BLM ZNF850 PKDCC CDK1 LIN28A H2BC9 MTF2 UGP2 UNC119B TUBB2B DUSP16 MLEC PAK1 CDC6
DOCK11 H4C14 SCD SPINT2 H2AC13 H4C15 FANCD2 HMGB3 PLEKHA5 GJC1 TMEM97 MAD2L1 H3C2 EARS2 MIS18BP1 H3C14 SLC2A3 KPNA2 PLK4 H4C8 NASP H3C12 ECT2 ZNF589 PHC1P1
PHC1 KIF26A IFITM1 WDHD1 MSANTD3-TMEFF1 GTF2IP4 LPCAT1 PTBP2 OAZ2 SPECC1 H2AC20 CACHD1 MCM2 DCP2 TRIM24 H4C6 MCM4 H3C6 INPP5F BEND3 H3C7 STK26 PDE7A CDC7 H1-4
FRAT2 TRIM2 PIM2 MMP24 LMNB1 SMC4 BUB1B CHAF1A CTPS2 BMPR1A DLGAP5 TIMELESS ZNF121 H2BC5 DHFR H2BC21 H2BC10 H3C15 H2BC13 ZIK1 H4C16 ITM2C FLVCR1 HELLS ACVR2B
FAT1 MSH2 UNG CDCA2 KDM2B CDC25A H2BC8 STRBP RARG HMGB2 LGR4 TERF1 H1-5 RABGAP1L RCC2 GPRC5B MCM5 TTK H2BC18 HSD17B4 DNMT3B ZNF93 CD24 MCM3 AP1S2
H2AC7 KLHL23 MAGI1 ENO2 H2AC14 TXLNG PSIP1 MEST HIP1 SEMA4C AMD1 LAPTM4B MTA3 COL6A2 H2BC11 H3C1 APOE SFRP1 FADS2 GLDC DNA2 HMGCS1 COL6A1 RP11-10O17.1 USP44
DHCR24 LRIG1 NLRP2 H2AC12 POLA1 PPM1B ZNF532 PLCXD1 SPAG5 MYBL2 H2AC11 H1-2 ERBB2 KIF20A AKIRIN1 DTL CRMP1 H2BC7 TMPO NCAPG H4C2 CHEK1 ZNF219 CBX2 OBSL1
AURKA CKB DPYSL3 NCAPD2 GINS1 KIF20B USP28 KRT8 HJURP H2BC17 NUSAP1 H4C11 VSIG10 MED14 H2AC21 H4C4 CXADR RP1-34B20.21 B3GNT7 MFGE8 PPM1H ZNF551 ALDH7A1 TPX2 H2AC4

Study: GSE85782
